Organism: Mus musculus
Source: Enrichr library Gene Perturbations from GEO
Set type: genes differentially expressed after knockdown, knockout, mutation or overexpression of the named gene
Resource: http://www.ncbi.nlm.nih.gov/geo/

Up-regulated or higher (16):
- Akr1cl (aldo-keto reductase family 1, member C-like)
- Apoc1 (apolipoprotein C-I)
- Cytip (cytohesin 1 interacting protein)
- E330037M01Rik (RIKEN cDNA E330037M01 gene)
- Fabp5 (fatty acid binding protein 5, epidermal)
- Fthl17e (ferritin, heavy polypeptide-like 17, member E)
- Iars1 (isoleucyl-tRNA synthetase 1)
- Igfbp3 (insulin-like growth factor binding protein 3)
- Mars1 (methionine-tRNA synthetase 1)
- Mpeg1 (macrophage expressed gene 1)
- Mylk3 (myosin light chain kinase 3)
- Myzap (myocardial zonula adherens protein)
- Scara3 (scavenger receptor class A, member 3)
- Shbg (sex hormone binding globulin)
- Tbx22 (T-box 22)
- Timp1 (tissue inhibitor of metalloproteinase 1)

Down-regulated or lower (584):
1110020A21Rik, 1700001F09Rik, 1700001K19Rik, 1700001O22Rik, 1700007J10Rik, 1700007J24Rik, 1700008P02Rik, 1700009J07Rik, 1700009N14Rik, 1700010D01Rik, 1700010H22Rik, 1700011L22Rik, 1700012A03Rik, 1700012B07Rik, 1700012D01Rik, 1700012O15Rik, 1700013D24Rik, 1700013G24Rik, 1700014B07Rik, 1700016H13Rik, 1700016P04Rik, 1700017G19Rik, 1700019M22Rik, 1700019P21Rik, 1700020A23Rik,
1700020N15Rik, 1700022F17Rik, 1700023G09Rik, 1700024J04Rik, 1700028I16Rik, 1700029F12Rik, 1700029H14Rik, 1700030J22Rik, 1700031F10Rik, 1700034E13Rik, 1700034G24Rik, 1700034J05Rik, 1700037C18Rik, 1700048F04Rik, 1700056E22Rik, 1700058M13Rik, 1700061F12Rik, 1700061N14Rik, 1700067K01Rik, 1700067P10Rik, 1700084F23Rik, 1700099I09Rik, 1700108F19Rik, 1700109H08Rik, 1700113H08Rik,
1700116B05Rik, 1700120B22Rik, 1700129C05Rik, 1700129O19Rik, 2010109A12Rik, 2200002J24Rik, 2610318N02Rik, 2700070H01Rik, 2810408I11Rik, 4921504E06Rik, 4921517D22Rik, 4921517O11Rik, 4921522P10Rik, 4921528I07Rik, 4921534H16Rik, 4921539E11Rik, 4930406D18Rik, 4930407I10Rik, 4930417H01Rik, 4930423K06Rik, 4930442E04Rik, 4930449C09Rik, 4930449I24Rik, 4930453H23Rik, 4930453L07Rik,
4930455C13Rik, 4930458D05Rik, 4930471G03Rik, 4930473O22Rik, 4930474N05Rik, 4930517O19Rik, 4930519P11Rik, 4930522H14Rik, 4930562F07Rik, 4930563J15Rik, 4930564C03Rik, 4930570E03Rik, 4930571K23Rik, 4930578I06Rik, 4930579F01Rik, 4930584F24Rik, 4930589P08Rik, 4930592I03Rik, 4931403G20Rik, 4931429L15Rik, 4931431B13Rik, 4933402C06Rik, 4933402J07Rik, 4933405L10Rik, 4933405O20Rik,
4933409L14Rik, 4933411K16Rik, 4933417D19Rik, 4933421A08Rik, 4933424G06Rik, 4933424N20Rik, 4933425D22Rik, 4933430I17Rik, 4933436H12Rik, 9330171B17Rik, A730035I17Rik, A930018P22Rik, Abca14, Abhd16b, Abhd2, Ace, Acrv1, Acsbg2, Acsbg3, Actg2, Actl7a, Actl9, Actrt1, Actrt2, Adam21,
Adam24, Adam26a, Adam34, Adam6a, Adam7, Adat2, Adgb, Adig, AI507597, Aif1, Akap19, Akap3, Akap4, Aknad1, Aldh3b2, Aldoart1, Aldoart2, Allc, Ankef1, Ankrd45, Ankrd61, Apobec4, Aqp11, Arl13a, Armc12,
Arrdc5, Asb17, Atp6v1e2, AY702102, Banf2, BC048562, BC048671, BC049762, BC061194, BC061195, BC089491, BC100451, Bcl2l14, Bco1, Best1, Bpifa3, Btbd35f21, C87436, Cabs1, Cabyr, Capza3, Carlr, Catsper1, Catsper3, Cby2,
Ccdc116, Ccdc150, Ccdc159, Ccdc179, Ccdc182, Ccdc187, Ccdc198, Ccdc202, Ccdc63, Ccdc70, Ccdc7a, Ccdc7b, Ccdc81, Ccer1, Cct8l1, Cd46, Cd5l, Cd96, Cdiptos, Cdk19os, Cdkn1c, Cdkn3, Cdrt4, Ces5a, Cfap107,
Cfap144, Cfap157, Cfap276, Cfap90, Cfap95, Cfap97d1, Cib4, Cimap1a, Cimap1b, Cimip1, Cimip2a, Cimip4, Cimip6, Ckmt2, Cldn34c4, Cldn34d, Cldnd2, Clmb, Clpb, Clpp, Col20a1, Col22a1, Comp, Creb3l4, Crisp1,
Cst13, Cst8, Ctag2, Ctnna3, Cyp2d26, Cyp4f39, Cypt1, Cypt12, D7Ertd443e, Ddi1, Defb15, Dema1, Deup1, Dnajb8, Dnajc5b, Dpysl3, Drc11, DUSP13, Dusp21, Dydc1, Dydc2, Eddm13, Efcab3, Efcab6, Efcab9,
Efhb, Eif4e, Entr1, Epsti1, Erich3, Erich6, Eva1c, Fa2h, Fam110a, Fam161a, Fam170b, Fam186a, Fam187b, Fam209, Fam20a, Fam217a, Fam219aos, Fam221b, Fam227a, Fam229a, Fam243, Fam24b, Fam3b, Fam47c, Fancd2os,
Fbxo2, Fbxo24, Fbxw10, Fhad1, Fhdc1, Fhl5, Fimp1, Foxj1, Frs3os, Fscn3, Ftmt, Galntl5, Gapdhs, Garin1b, Garin3, Garin4, Garin5a, Gata3os, Glipr1l1, Glrx2, Gm15886, Gm19395, Gm21283, Gm2453, Gm4836,
Gm5142, Gm527, Gm550, Gm614, Gm7008, Gm9748, Gpr15lg, Gpx5, Gpx6, Gsg1, Gtsf1l, Gzmn, H1f7, H1f9, H2AFB1, H2al1m, H2al3, H2ap, H2bl1, H3c1, Hdac11, Hk1, Hmgb4, Hspa1l, Hyal5,
Hyal6, Ica1, Il31, Iqcf1, Iqcf3, Iqcf4, Iqcf5, Iqcm, Irgc, Isg20, Itgae, Itpripl1, Izumo1, Izumo2, Izumo3, Kcne3, Kcnmb4os2, Kcnu1, Kctd16, Kif17, Kif2b, Kif2c, Klc3, Klhl10, Klk1b8,
Krt88, Lcn5, Lcn8, Lelp1, Lipe, Lkaaear1, Lmntd1, LOC100049077, LOC102635985, LOC102638080, Lpcat2b, Lrp2bp, Lrrc18, Lrrc69, Lrrc72, Lrrc74a, Lrriq4, Ly6g6c, Lyrm7, Lyzl1, Lyzl4, Map2, Marchf10, Mbd3l1, Mical2,
Misfa, Mmel1, Mnmip1, Morn3, Mroh9, Ms4a19, Ms4a20, Mtnap1, Mycbpap, Nkx2-6, Arc, Nol4, Noxred1, Nt5c1b, Nudt16l2, Odad2, Odf1, Osbpl10, Osgin1, Otub2, Ovol2, Oxct2a, P3r3urf, Paqr9, Pdilt,
Pdzd9, Pdzk1, Pdzk1ip1, Pfn3, Pgk2, Phf8l, Pierce1, Piga, Pkib, Pla2g10, Plbd1, Plcz1, Pldi, Plscr1l1, Pmfbp1, Poc1b, Ppm1j, Prkag2os1, Prkcq, Prm2, Prm3, Proca1, Prom1, Proscos, Prr22,
Prr27, Prr30, Prss21, Prss39, Prss40, Prss46, Prss51, Prss54, Prss55, Pttg1ip2, Pwwp2b, Rec8, Rhcg, Riiad1, Rnase10, Rnf125, Rnf133, Rnf151, Ropn1, Rsph14, Rsph6a, Sack1e, Samt1, Samt2b, Samt3,
Saxo1, Saxo4, Saxo5, Scp2d1, Septin4, Sertad4b, Sgf29, Sirpb1a, Slc22a14, Slc25a2, Slc34a2, Slc35g3, Slc36a3, Slc5a4b, Slc68a2, Slfnl1, Smad6, Smcp, Smim23, Sncaip, Sofu1, Spaca4, Spaca6, Spaca7, Spaca9,
Spam1, Spata17, Spata19, Spata21, Spata25, Spata3, Spata46, Spata6l, Spata7, Spatc1, Spatc1l, Speer3, Speer4f1, Spem1, Spink8, Spmap1, Spmap2, Spmap2l, Spmip10, Spmip11, Spmip3, Spmip4, Spmip5, Spmip7, Spmip8,
Spmip9, Spn-ps, Spz1, Ssxb1, Stard10, Stat4, Sun3, Sun5, Tas1r1, Tbc1d21, Tbc1d22bos, Tcp11, Tekt2, Tektl1, Tex13a, Tex21, Tex22, Tex24, Tex29, Tex35, Tex36, Tex38, Tex44, Tex46, Tex47,
Tex48, Tex50, Tex52, Tex55, Tex56, Tmc5, Tmco5b, Tmem202, Tmem210, Tmem225, Tmem232, Tmem247, Tmem270, Tmem53, Tnp1, Tnp2, Tomm20l, Toporsl, Trim42, Trim54, Trim80, Triml1, Trp53tg5, Tsga13, Tsks,
Tssk1, Tssk2, Tssk6, Ttc21a, Ttc23l, Ttc39a, Ttc39d, Ttll9, Txndc2, Txndc8, Ubl4b, Ubqln3, Ubqln5, Ubqlnl, Upk3bl, Usp50, Vash2, Vwa3a, Vwa3b, Wbp2nl, Wbscr25, Wdr64, Ydjc, Zan, Zbbx,
Zc3h11d, Zdhhc19, Zdhhc25, Zfp474, Zfp821, Zic5, Zmynd15, Znrf4, Zp3r

Set: Clpp KO mouse GSE40207 sample 131
Study: GSE40207
